Organism: Homo sapiens
Source: Harmonizome dataset LINCS L1000 CMAP Chemical Perturbation Consensus Signatures
Set type: small molecule perturbation
Association: gene-small molecule associations by differential expression of gene following small molecule perturbation
Measurement: gene expression by L1000 assay

Increased expression (245):
GADD45B, ZNF710, IFITM2, LSM12, IFITM3, CACNA2D2, COPS7B, SRD5A1, CHCHD7, ZNRD2, COMMD9, SLC5A5, PLAG1, HSP90B2P, CCL4, ITGB1, DDIT3, APIP, FIBP, RIMBP2, STK25, ITGB5, THAP4, UQCC1, ESRP2,
DDX50, DEPP1, AGFG1, ABCB11, SPANXD, SAC3D1, CSNK1A1, H1-4, TRIP6, CLCA2, SCNN1G, UBL3, CNGB3, PLA1A, XAF1, FAF1, FAM193B, NEIL1, FGFR4, MIS18BP1, PARVB, ARHGAP26, PTPN4, TBC1D8, MACROD1,
NUP62, GPX1, MED4, COA3, PLA2G6, BECN1, TMEM131L, CCDC6, S100A9, HOXC10, SLC29A2, MICU1, H2BC14, MMACHC, SMARCAL1, PARVA, TSPAN12, TTLL1, CCNK, NNMT, NINJ2, H2BC3, KCNC3, RTP4, SEM1,
PFKM, HMGB1, ESRRA, APAF1, HOXB5, TMCO6, ENO3, CBR1, PRKCI, RSRC1, PRSS12, SLC34A1, TIAL1, PHF3, PHF11, GIMAP6, CYP3A7, FLOT1, STK16, UFM1, LPO, AKIP1, C2, CDK6, FSTL1,
TRIM13, AIF1, PAN2, KBTBD4, REEP5, GOLGA2P5, MAP3K11, ARHGEF28, MGST2, SINHCAF, PDHX, SH3BP4, MRPL11, BCKDHB, CFHR2, SUPT20H, UGCG, MRPL48, KLHL24, PECR, ZNF22, HDAC5, STX17, GIMAP4, KCNQ1,
COL6A3, C1orf159, IFITM1, HLA-DQB2, EFHD1, SLC66A1, RAB13, TMEM176A, MYL6B, ACKR5, TLX1, CD151, FXR1, CD69, SF3B2, INCENP, DBT, COX8A, AKR1C4, NBR1, SATB1, PPM1F, ERBB3, ZBTB18, SIPA1,
DNAJC9, SIGIRR, ATF6B, ALG12, FAM114A1, RBCK1, LRPPRC, OSM, SAMSN1, ENG, CENPB, KCNS3, NECAP2, DDX18, SERPINF1, PEX13, RBFOX2, BDH2, RGS4, DUSP22, OGFRL1, CD86, ARMC9, RAB1B, NFE2L3,
ELMO3, QSER1, LHPP, USP39, UBXN4, SERPINE2, CP, ATG7, LLGL1, HSD17B6, TBC1D2, TNFRSF1B, ICAM3, MRPL44, SMC3, TUBA4A, NFE2L1, CSNK1G3, SMPDL3B, CLEC2B, APOBEC3G, RIC8A, FMO3, BMPR1B, SMCO4,
CRIM1, BBS1, DDX6, MARCKS, BANF1, GALNT7, PRDM16, PPME1, RAD23A, MUC4, PSME3, PTPN12, BCL7B, GSK3A, U2SURP, DNMT3A, CRLF2, CTAG2, CDC27, NGRN, CYP3A4, HDAC2, ARAP1, RNF7, YIF1A,
SIX1, MTUS1, IL6ST, TBC1D1, MYOZ1, ABCB7, SDC4, POLR2E, HOXB2, SORBS2, PRKAA1, FTL, UROD, CEACAM6, TRMT112, ANAPC15, KPNA3, NARS2, FPR1, SH3TC1

Decreased expression (372):
ZNF510, PLCXD1, BEGAIN, MATN2, TAS2R1, HDAC4, IGSF9B, LEP, PPBPP2, MYO7B, DEPDC5, C6orf47, XIAP, KIF24, ZNF711, OR7A17, PCDH9, ZNF432, CBFA2T3, TREML2, TNN, OR11A1, PI4K2A, FUT9, INSL5,
ADTRP, IFNW1, FLRT1, OGN, H2BC13, GPM6B, SIX6, OR3A3, TIAM2, GPM6A, ZNF701, LALBA, KCNA1, CADPS, ZNF14, SEMA6D, LRP4, CRYGB, SLC26A3, OR6A2, TFF1, ARL14, SMCHD1, SI, GDPD3,
TRIM9, GNRHR, CCNJL, CCDC144A, ADCY10, ITPKA, GOSR1, FCRL2, ZNF430, ZNF493, QTRT2, MAML3, ZNF117, IMPG1, KDM4B, OR2F2, FCGR1A, TPH1, KRTAP2-4, INKA2, TAF1A, GS1-600G8.3, COL17A1, PVT1, DENND5B,
CENPQ, TRIM36, RAVER2, OR1E1, TSHB, AQP8, EPS15L1, EML1, AIPL1, ZNF180, SSTR2, NOVA1, BEND5, RDH5, SLC25A5, SLC6A14, PHACTR4, H2BC12, DHRS9, RAB40A, MPPED2, STRADA, LPAR4, ANGPTL4, CA4,
CTNND2, GMEB1, MS4A12, CCDC177, VPS50, GCM1, CYP27B1, CTAGE1, WNT2B, TPMT, MCF2L2, TUBB6, SOX3, TGFBR3, GPR132, FOXG1, RFPL3, CEBPA, TMEM151B, CDC45, FKBP6, BEAN1, AKT1, SERPINB13, EP300,
MIR9-1HG, CEACAM3, CITED1, ADGRL3, GFM1, B3GALT5, PPARD, CRYBB2P1, EPHB1, GCG, PPP1R12B, MAFG, PPP1R11, ZSCAN9, TRAIP, B4GALNT1, SLC2A4, ZG16, MNMIP1, HOXC5, MC5R, CIDEC, GCK, ZNF529, PDE1B,
MUC2, GABPB1, TUBGCP4, NFE2, LRP8, SOX2, CRYBG3, SNX29P2, GUCA2A, SPINT3, CD177, RPS9, MROH9, BAIAP2L2, SEMA6A, TNFRSF13B, KLHDC8A, DMP1, ZNF609, CDH9, ZNF222, GCNT3, ZNF271P, SH3GL2, OR7A10,
HHLA2, ADAM29, RGS20, CHD2, AFF2, CELF3, ZCCHC4, CRB1, SRSF5, GDAP1L1, ZNF287, ZNF35, RPL30, EFNB3, ANGEL1, FAM13C, SLIT1, GREB1, LSAMP, TAS2R16, ZNF484, CCT8L2, LINS1, USP2, PAX6,
PAX4, ZNF778, KIFC3, B3GALT1, ZNF205, ARHGEF18, EXOG, PTN, ADAM23, ZNF506, CRHR1, MTNAP1, ZNF135, DCP1A, FOXJ2, TSFM, RPS27, CHST5, PLEKHA2, CTSA, LHX3, ZNF227, TMEM164, CRAT, RPS26,
ZNF835, RALYL, BAK1, RGS6, AOC3, ATP1A2, ZNF157, ADCY1, XCR1, ASTE1, MYO16, CERS6, MS4A2, RPS15, NOX3, GTPBP10, CELA2B, ZNF107, BSN, CSPG5, DGKI, CLSPN, TRMT9B, NYX, SEZ6L,
BCO1, HLA-G, NDP, MMP28, PURG, CCDC71, CT62, ZNF362, INHBC, APOL2, ORC6, CNTN6, CNNM4, GJA4, LRIG2, MTMR7, KIAA1549L, SLC2A11, EFNB1, HPGD, PAPOLB, SCAND2P, ELAVL2, SPATA2, ZNF268,
IFNA16, RBL1, ANKRD34C, GPRC5D, GNRH1, HMX1, EPHA7, SLC2A1, PER2, TACO1, GRIN2B, RGS7, HIC2, KIR3DL1, ITPKB, PDCL, PIWIL1, RPL7A, TBX4, PLA2G2D, CDH10, HS2ST1, BPESC1, LRRC19, SCN1A,
ITM2A, OR7E14P, EIF2S1, METTL1, TDP2, C10orf88, SLC25A37, DZIP1, PSAP, YIPF6, CYP11B2, TTC9, SYCE1L, ZNF770, TCEAL2, MGAT4C, MOB1A, ABCG2, ZNF212, AGBL3, DSC2, PNMA3, USP53, ZNF500, ARID5B,
ZNF236, ENOSF1, PTHLH, PHKG2, FAM153A, MAP3K7, VPS9D1, BAHCC1, KRI1, ANKRD36BP2, TUBBP5, ZKSCAN7, PKDREJ, KLHL18, MAK, EXOC6B, PLSCR2, DLX5, CLSTN2, ADIPOQ, GFAP, PLAGL1, SPATA7, GLI1, PIP5K1B,
SLC6A2, TRMT44, METTL25B, SLC5A12, ZNF426, MAU2, STAT3, FANCC, AQP7, LGI2, HAND2, CTLA4, BAHD1, HSPA12A, TCN1, PKD1L1-AS1, BTN1A1, MAPKBP1, NR2E1, NACA4P, GAN, CCDC121

Set: BRD-K89584810
